CALU
Homo sapiens, Enrichr library LINCS L1000 CRISPR KO Consensus Sigs

Set type: genes differentially expressed after knockdown, knockout, mutation or overexpression of the named gene
Resource: https://maayanlab.cloud/sigcom-lincs/#/Download

Up-regulated or higher (245):
OLFM1, ASPM, GAP43, CHAC1, SPINK1, TSPAN13, WEE1, ELAVL4, FABP5, PRDX2, TTK, ANP32E, HLA-DRA, SCG2, CDH2, TUBB4B, MOAP1, KLK5, CHGB, MFAP2, ALDH3B2, EDN3, SLC7A1, TAGLN2, HEY1,
SFRP1, MAGEA6, FABP7, RGS13, SOX17, MFAP4, PCSK1, EPHB2, PELI1, PTCH1, BEX4, PDGFD, ZNF423, RGS5, SLC25A13, GPRC5B, HMGCS2, PLAT, SLC26A2, PRG2, TCEAL2, PUF60, RARRES1, PWP1, CXADR,
NTS, CXCL14, PDLIM4, SERPING1, HELLS, ALCAM, PPFIBP2, SLC26A3, SPRY4, CCNB2, ARMCX6, ADAMDEC1, SMAD2, ABCA8, CRABP1, ROBO1, SOX11, BEX1, CHI3L1, ATP1A2, PNMA8A, CNN3, NEFH, RBP1, UBE2J1,
SLC35G2, SYNM, HSPA5, TXLNA, FBXO11, DLK1, PVALB, LIMCH1, NTRK2, CLIC5, EXOC3, RET, TOX, GNAS, BAG3, ARHGDIB, FKBP11, IMPA1, SPRY2, SHCBP1, CCT5, RGS4, TCN1, IL20RA, SPARCL1,
LMO4, SOX9, CXCL6, CLC, AKAP12, DDX21, KCNJ2, SRPRA, NDN, FABP4, IL13RA2, SPRED2, MAGEA4, HMGCS1, MT1H, PCDH8, SCGB2A1, FEZ1, LTF, HLA-DQA1, SCGB2A2, QDPR, CYB5R2, IER5, STAT3,
NBEA, LYPLA1, RTN1, COL4A5, TCEAL9, GPM6B, JAKMIP2, ASNS, CDC20, CD40, PLEKHA5, CXCL12, NEBL, ARFIP2, LMO2, CCNG1, FOXF1, ISYNA1, TRPA1, ARF3, NFASC, ID3, ABLIM1, CFH, RNF167,
MAGEA12, NPTX2, SLC22A4, GRIA2, SCGB1D2, LXN, JCHAIN, CHD7, NAP1L2, F3, PDZD2, PPOX, L1CAM, TP63, CACNA2D2, ORC6, CCND2, SCG3, MAGED2, MPO, NAP1L3, FABP6, EDNRB, IKBKE, TBX3,
KIF20A, CSF2RB, MT1F, MEOX2, IRS2, CDH19, OXTR, HERPUD1, FGF14, MAGEA3, CYP4B1, TLR4, DACH1, TUBA1A, ALDH1A3, PTN, ISL1, SERPINB5, GOT2, GALNT6, PBX1, FZD10, FMO2, LDB2, NES,
MSX1, ID1, BASP1, ZFAND5, EFNB2, GGH, ATP8B1, SYBU, BEX3, GSPT2, GAL, FRZB, ADD3, RFTN1, DNAJC12, VPS35, UCP2, G0S2, STC2, GALC, IRAK3, MAB21L2, LGR5, TIMP1, OLFM4,
CYP2J2, TMEM100, VWF, MAGEA11, LONP2, YTHDF3, TOB1, PLK2, PEA15, HSPH1, DCLK1, ITM2A, IL1A, COL4A6, APOLD1, ST6GALNAC5, KCNK3, CMTM6, SST, ARMCX2

Down-regulated or lower (244):
ACSL1, ACSM3, ADAM28, ADAM9, ADIPOR1, AFF1, AGT, AHSG, AIF1, AKR1C3, ALAS2, ALB, ALOX5AP, ANPEP, APOBEC3G, APOH, AREG, ARHGEF10, ARL6IP5, ATP6V1F, BAG2, BGN, BLNK, BPGM, BPHL,
BSG, BTK, C1QTNF3, CA12, CALU, CANT1, CAPG, CCL5, CD37, CD44, CD55, CD69, CD9, CDH16, CEACAM6, CES1, CITED2, CLDN4, CLDND1, CLIC3, COL10A1, COL5A1, COL5A2, COMP, CPD,
CPVL, CREB3L2, CSRP1, CTPS1, CTSB, CXCR4, DAPK1, DHRS2, DIPK1A, DMTN, DNTT, DPP4, DSP, EFHD1, EFNA1, EIF1AY, ELF3, ELOVL2, EMX2, EPCAM, EPHB4, EPN2, EPS8, ERMP1, EVI2A,
F13A1, F2RL1, FABP3, FAP, FCGR2A, FOXC1, FXYD2, GALNT11, GAMT, GLUD2, GLUL, GPER1, GPNMB, GPR183, GPR88, GSPT1, GSTM3, GZMK, HACD1, HBD, HERC5, HGD, HMGB3, HMOX1, HOMER3,
HOOK1, HOXC6, HPN, IFI44, IFI44L, IFIT1, IMPA2, INAVA, INHBA, ITGB2, ITPR3, JPT2, KCNJ15, KCNK5, KDM5D, KDM7A, KIAA0930, KRT19, KYNU, LAMB1, LGALS2, LLGL2, LRRC15, LST1, LY86,
MAMLD1, MAOA, MAT2A, MED13, METTL9, MFAP5, MFHAS1, MICAL2, MKRN1, MMP11, MMP13, MMP7, MPC2, MPP1, MRS2, MUC5B, MX2, MYRF, NBPF10, NDRG1, NFE2, NMD3, NREP, NT5E, NUP210,
NUPR1, NVL, NXN, OAS3, OPN3, PALLD, PAN2, PAXIP1, PCP4, PDHX, PDXK, PECR, PEG3, PGGHG, PHLDA2, PIEZO1, PILRB, PITRM1, PLAU, PLAUR, PLLP, PLOD2, PLXNB2, POFUT2, PPL,
PTTG1IP, RAB11FIP2, RAB23, RAB31, RAD23A, RAMP1, RASGRP1, RBM47, RBP4, RGS10, RIT1, RPS4Y1, RSAD2, S100A8, S100A9, SCNN1A, SCO2, SCYL2, SDC2, SDC4, SDS, SELENOP, SEMA3C, SERPINF1, SERPINH1,
SFN, SHB, SIRT3, SLC2A1, SLC3A1, SLC4A1, SLC6A8, SPON2, STEAP1, SUGCT, SULF1, SVIL, TCAF1, TFPI, THBS2, TIMM22, TIMP3, TMEM158, TMEM45A, TNFRSF10B, TNFRSF11B, TNNT1, TOX3, TPM4, TPSAB1,
TRAPPC6A, TRPM4, TSPAN1, TTC39A, TWSG1, TXN, UBE3C, UGDH, UXS1, VAV3, VCAN, WASL, WDR91, XAF1, XPO7, ZDHHC7, ZNF185, ZNF274, ZNF277
